Set: BRD-K01125214
Species: Homo sapiens
Database: Harmonizome dataset LINCS L1000 CMAP Chemical Perturbation Consensus Signatures
Set type: small molecule perturbation
Association: gene-small molecule associations by differential expression of gene following small molecule perturbation
Measurement: gene expression by L1000 assay

Increased expression (94):
- PLCB3 (phospholipase C beta 3)
- AOC4P (amine oxidase copper containing 4, pseudogene)
- MAST2 (microtubule associated serine/threonine kinase 2)
- MASP1 (MBL associated serine protease 1)
- KCNQ2 (potassium voltage-gated channel subfamily Q member 2)
- MYH6 (myosin heavy chain 6)
- CRYGC (crystallin gamma C)
- IFNA6 (interferon alpha 6)
- TAF2 (TATA-box binding protein associated factor 2)
- NPPA (natriuretic peptide A)
- TPM2 (tropomyosin 2)
- NSUN7 (NOP2/Sun RNA methyltransferase family member 7)
- TIMP1 (TIMP metallopeptidase inhibitor 1)
- BTK (Bruton tyrosine kinase)
- TCAP (titin-cap)
- LPAL2 (lipoprotein(a) like 2 (pseudogene))
- LMAN1L (lectin, mannose binding 1 like)
- UNC13A (unc-13 homolog A)
- STYK1 (STY kinase 1)
- ZSCAN12 (zinc finger and SCAN domain containing 12)
- ADAMTS7 (ADAM metallopeptidase with thrombospondin type 1 motif 7)
- PSG2 (pregnancy specific beta-1-glycoprotein 2)
- CDK5R2 (cyclin dependent kinase 5 regulatory subunit 2)
- ZNF250 (zinc finger protein 250)
- NCAN (neurocan)
- PLSCR3 (phospholipid scramblase 3)
- RAB40A (RAB40A, member RAS oncogene family)
- RTN2 (reticulon 2)
- CHST8 (carbohydrate sulfotransferase 8)
- PSG3 (pregnancy specific beta-1-glycoprotein 3)
- RBM17 (RNA binding motif protein 17)
- PUF60 (poly(U) binding splicing factor 60)
- DKK2 (dickkopf Wnt signaling pathway inhibitor 2)
- APBB2 (amyloid beta precursor protein binding family B member 2)
- TAS2R16 (taste 2 receptor member 16)
- PAPPA (pappalysin 1)
- LGALS1 (galectin 1)
- HCN4 (hyperpolarization activated cyclic nucleotide gated potassium channel 4)
- SERHL2 (serine hydrolase like 2)
- OLIG2 (oligodendrocyte transcription factor 2)
- S100A5 (S100 calcium binding protein A5)
- CCT2 (chaperonin containing TCP1 subunit 2)
- CORIN (corin, serine peptidase)
- GLT8D2 (glycosyltransferase 8 domain containing 2)
- VEZT (vezatin, adherens junctions transmembrane protein)
- ZFAND6 (zinc finger AN1-type containing 6)
- SDK2 (sidekick cell adhesion molecule 2)
- DUSP26 (dual specificity phosphatase 26)
- FBXO11 (F-box protein 11)
- SMIM2 (small integral membrane protein 2)
- MYL3 (myosin light chain 3)
- TRPC6 (transient receptor potential cation channel subfamily C member 6)
- GNRHR (gonadotropin releasing hormone receptor)
- LRRN3 (leucine rich repeat neuronal 3)
- MIR9-1HG (MIR9-1 host gene)
- RAB11A (RAB11A, member RAS oncogene family)
- VGF (VGF nerve growth factor inducible)
- CSH1 (chorionic somatomammotropin hormone 1)
- PPP1R3A (protein phosphatase 1 regulatory subunit 3A)
- DLL3 (delta like canonical Notch ligand 3)
- KLK5 (kallikrein related peptidase 5)
- CACNA1H (calcium voltage-gated channel subunit alpha1 H)
- BZW2 (basic leucine zipper and W2 domains 2)
- NAA16 (N-alpha-acetyltransferase 16, NatA auxiliary subunit)
- CACNA1S (calcium voltage-gated channel subunit alpha1 S)
- RASGRP2 (RAS guanyl releasing protein 2)
- REEP2 (receptor accessory protein 2)
- GRIK1 (glutamate ionotropic receptor kainate type subunit 1)
- MYF5 (myogenic factor 5)
- PROP1 (PROP paired-like homeobox 1)
- MYOM2 (myomesin 2)
- VPS13A (vacuolar protein sorting 13 homolog A)
- RNF125 (ring finger protein 125)
- CSF2 (colony stimulating factor 2)
- DLGAP1 (DLG associated protein 1)
- HSPB3 (heat shock protein family B (small) member 3)
- PHF21A (PHD finger protein 21A)
- FXYD6 (FXYD domain containing ion transport regulator 6)
- SMARCD3 (SWI/SNF related BAF chromatin remodeling complex subunit D3)
- VPS13B (vacuolar protein sorting 13 homolog B)
- RECQL4 (RecQ like helicase 4)
- TRDN (triadin)
- SYNPO2L (synaptopodin 2 like)
- NEB (nebulin)
- PAMR1 (peptidase domain containing associated with muscle regeneration 1)
- SGCA (sarcoglycan alpha)
- SRPK3 (SRSF protein kinase 3)
- KCNK3 (potassium two pore domain channel subfamily K member 3)
- TPH1 (tryptophan hydroxylase 1)
- KCNA4 (potassium voltage-gated channel subfamily A member 4)
- MAP9 (microtubule associated protein 9)
- PKP2 (plakophilin 2)
- SYTL2 (synaptotagmin like 2)
- ATP2A1 (ATPase sarcoplasmic/endoplasmic reticulum Ca2+ transporting 1)

Decreased expression (64):
- PSMD9 (proteasome 26S subunit, non-ATPase 9)
- FGFR2 (fibroblast growth factor receptor 2)
- TOPBP1 (DNA topoisomerase II binding protein 1)
- HMG20B (high mobility group 20B)
- COPB2 (coat protein complex I subunit beta 2)
- GPX4 (glutathione peroxidase 4)
- NR2F6 (nuclear receptor subfamily 2 group F member 6)
- PSMF1 (proteasome inhibitor subunit 1)
- YTHDF1 (YTH N6-methyladenosine RNA binding protein F1)
- ASPA (aspartoacylase)
- MEF2C (myocyte enhancer factor 2C)
- NAGPA (N-acetylglucosamine-1-phosphodiester alpha-N-acetylglucosaminidase)
- GPRC5C (G protein-coupled receptor class C group 5 member C)
- ADRA1D (adrenoceptor alpha 1D)
- IFRD2 (interferon related developmental regulator 2)
- TLR6 (toll like receptor 6)
- PNLIPRP1 (pancreatic lipase related protein 1)
- ANKLE2 (ankyrin repeat and LEM domain containing 2)
- METRN (meteorin, glial cell differentiation regulator)
- PREB (prolactin regulatory element binding)
- FOXN3 (forkhead box N3)
- APLNR (apelin receptor)
- DENR (density regulated re-initiation and release factor)
- COX17 (cytochrome c oxidase copper chaperone COX17)
- SEPTIN4 (septin 4)
- PRKAB1 (protein kinase AMP-activated non-catalytic subunit beta 1)
- ATP5ME (ATP synthase membrane subunit e)
- ASTE1 (asteroid structure-specific endonuclease 1)
- CD1A (CD1a molecule)
- SBNO2 (strawberry notch homolog 2)
- TUSC2 (tumor suppressor 2, mitochondrial calcium regulator)
- ADARB2 (adenosine deaminase RNA specific B2 (inactive))
- SLC6A8 (solute carrier family 6 member 8)
- TIMM13 (translocase of inner mitochondrial membrane 13)
- LSM7 (LSM7 homolog, U6 small nuclear RNA and mRNA degradation associated)
- PRDM13 (PR/SET domain 13)
- ARFRP1 (ARF related protein 1)
- NOD1 (nucleotide binding oligomerization domain containing 1)
- MAP4K4 (mitogen-activated protein kinase kinase kinase kinase 4)
- FA2H (fatty acid 2-hydroxylase)
- RHOB (ras homolog family member B)
- OSBPL11 (oxysterol binding protein like 11)
- GPR37 (G protein-coupled receptor 37)
- SLC12A6 (solute carrier family 12 member 6)
- ITPKB (inositol-trisphosphate 3-kinase B)
- FBXO42 (F-box protein 42)
- HYAL1 (hyaluronidase 1)
- RIPK4 (receptor interacting serine/threonine kinase 4)
- GOLGA5 (golgin A5)
- AKR7A3 (aldo-keto reductase family 7 member A3)
- FXYD2 (FXYD domain containing ion transport regulator 2)
- USE1 (unconventional SNARE in the ER 1)
- PCGF1 (polycomb group ring finger 1)
- KLF3 (KLF transcription factor 3)
- ZNF460 (zinc finger protein 460)
- CD3G (CD3 gamma subunit of T-cell receptor complex)
- CDH16 (cadherin 16)
- CCDC33 (coiled-coil domain containing 33)
- NDST3 (N-deacetylase and N-sulfotransferase 3)
- FZD5 (frizzled class receptor 5)
- IFNAR2 (interferon alpha and beta receptor subunit 2)
- TIMM10 (translocase of inner mitochondrial membrane 10)
- BCAR3 (BCAR3 adaptor protein, NSP family member)
- GPX2 (glutathione peroxidase 2)
